CPC016 HEPG2 6H-sb 366791-10.0
Homo sapiens, Enrichr library LINCS L1000 Chem Pert

Set type: genes differentially expressed after treatment with a drug or compound
Resource: https://clue.io/

Up-regulated or higher (88):
NR0B2, LINC00574, ZPBP, ZP2, PIP4K2B, TRPM3, CXXC1, ZNF84, CCHCR1, RHOV, GABRQ, GTF3A, ASF1A, DIDO1, FAM184A, DLEC1, COQ6, KCNK15, ITGA10, TOR1AIP1, RASGRP2, C1orf54, POLR1HASP, ADRB2, NPRL3,
TJAP1, ADCY2, TM4SF1, ITGB3, ZNF839, IGFBP1, CRBN, IGHM, ALDOC, KPLCE, COL4A3, PSD4, KIFC3, PRPF18, CHRNA5, NR0B1, PTPRJ, CHM, NCR3, AHCYL2, KLK3, CNOT3, CTNNA1, ABR, IDH3B,
HTR5A, LAMB4, CD4, KBTBD11, GABPB1, NBR1, RAB11FIP2, ZNHIT1, APBB2, IVD, ATP6V0E1, AAGAB, TMT1A, ZRSR2, RREB1, HBS1L, AKR1C3, KCNK5, SLC26A1, ATP2A3, MTMR8, JPT2, RASGRF1, FKBP1A, AIF1,
ZNF93, TRAM2, OCM2, OPRM1, PODNL1, NAV2, AUP1, CDV3, DYNLT3, CD3G, CACYBP, ZNRF4, PPP1R12B

Down-regulated or lower (114):
- ADSL (adenylosuccinate lyase)
- AOAH (acyloxyacyl hydrolase)
- TMEM230 (transmembrane protein 230)
- HNRNPH3 (heterogeneous nuclear ribonucleoprotein H3)
- DDB1 (damage specific DNA binding protein 1)
- EAF2 (ELL associated factor 2)
- SUGCT (succinyl-CoA:glutarate-CoA transferase)
- DTNA (dystrobrevin alpha)
- APMAP (adipocyte plasma membrane associated protein)
- BET1 (Bet1 golgi vesicular membrane trafficking protein)
- ARHGAP35 (Rho GTPase activating protein 35)
- DNAJC22 (DnaJ heat shock protein family (Hsp40) member C22)
- PPP1R17 (protein phosphatase 1 regulatory subunit 17)
- AOX1 (aldehyde oxidase 1)
- ENPP1 (ectonucleotide pyrophosphatase/phosphodiesterase 1)
- ASMT (acetylserotonin O-methyltransferase)
- BCAN (brevican)
- ADGRE5 (adhesion G protein-coupled receptor E5)
- NTRK2 (neurotrophic receptor tyrosine kinase 2)
- CNP (2',3'-cyclic nucleotide 3' phosphodiesterase)
- HNRNPH2 (heterogeneous nuclear ribonucleoprotein H2)
- ATF4 (activating transcription factor 4)
- CNOT6 (CCR4-NOT transcription complex subunit 6)
- ID2 (inhibitor of DNA binding 2)
- ZXDB (zinc finger X-linked duplicated B)
- ITGA8 (integrin subunit alpha 8)
- DNTTIP2 (deoxynucleotidyltransferase terminal interacting protein 2)
- CASP1 (caspase 1)
- DHRS12 (dehydrogenase/reductase 12)
- UTP25 (UTP25 small subunit processome component)
- BORCS6 (BLOC-1 related complex subunit 6)
- ZXDC (ZXD family zinc finger C)
- TMEM109 (transmembrane protein 109)
- ITCH (itchy E3 ubiquitin protein ligase)
- C2orf68 (chromosome 2 open reading frame 68)
- FEV (FEV transcription factor, ETS family member)
- CDC14B (cell division cycle 14B)
- PYGL (glycogen phosphorylase L)
- ERLIN1 (ER lipid raft associated 1)
- CYP4B1 (cytochrome P450 family 4 subfamily B member 1)
- FAM13A (family with sequence similarity 13 member A)
- CDC42BPA (CDC42 binding protein kinase alpha)
- CHIC2 (cysteine rich hydrophobic domain 2)
- EPHA3 (EPH receptor A3)
- FAS (Fas cell surface death receptor)
- TIMCC (TIM double twin CX3C motif chaperone)
- UBE3B (ubiquitin protein ligase E3B)
- ECHDC3 (enoyl-CoA hydratase domain containing 3)
- HRK (harakiri, BCL2 interacting protein)
- NR3C2 (nuclear receptor subfamily 3 group C member 2)
- CENPS (centromere protein S)
- FAM13B (family with sequence similarity 13 member B)
- CACNA1I (calcium voltage-gated channel subunit alpha1 I)
- LDLRAP1 (low density lipoprotein receptor adaptor protein 1)
- EIF4B (eukaryotic translation initiation factor 4B)
- ARID1A (AT-rich interaction domain 1A)
- TNFRSF4 (TNF receptor superfamily member 4)
- NR3C1 (nuclear receptor subfamily 3 group C member 1)
- ANGPTL7 (angiopoietin like 7)
- CDK16 (cyclin dependent kinase 16)
- TGFBR2 (transforming growth factor beta receptor 2)
- HOXB8 (homeobox B8)
- CDK1 (cyclin dependent kinase 1)
- EPS8L2 (EPS8 signaling adaptor L2)
- ZMYM2 (zinc finger MYM-type containing 2)
- FMO2 (flavin containing dimethylaniline monoxygenase 2)
- FAM135A (family with sequence similarity 135 member A)
- AAK1 (AP2 associated kinase 1)
- CRIPT (CXXC repeat containing interactor of PDZ3 domain)
- RNH1 (ribonuclease/angiogenin inhibitor 1)
- EEF1A1 (eukaryotic translation elongation factor 1 alpha 1)
- ALMS1 (ALMS1 centrosome and basal body associated protein)
- HLA-DRA (major histocompatibility complex, class II, DR alpha)
- ASPH (aspartate beta-hydroxylase)
- ADAMTS13 (ADAM metallopeptidase with thrombospondin type 1 motif 13)
- SGCB (sarcoglycan beta)
- STX1A (syntaxin 1A)
- GM2A (ganglioside GM2 activator)
- TNFRSF21 (TNF receptor superfamily member 21)
- ABCG1 (ATP binding cassette subfamily G member 1)
- PIK3R4 (phosphoinositide-3-kinase regulatory subunit 4)
- DSN1 (DSN1 component of MIS12 kinetochore complex)
- ZWINT (ZW10 interacting kinetochore protein)
- HCG4B (HLA complex group 4B)
- KANSL1L (KAT8 regulatory NSL complex subunit 1 like)
- DBH (dopamine beta-hydroxylase)
- HAVCR1 (hepatitis A virus cellular receptor 1)
- H3C11 (H3 clustered histone 11)
- KRT5 (keratin 5)
- EIF2B3 (eukaryotic translation initiation factor 2B subunit gamma)
- DNPH1 (2'-deoxynucleoside 5'-phosphate N-hydrolase 1)
- AK2 (adenylate kinase 2)
- PPP2R3C (protein phosphatase 2 regulatory subunit B''gamma)
- NSG1 (neuronal vesicle trafficking associated 1)
- ALDH3A1 (aldehyde dehydrogenase 3 family member A1)
- DAG1 (dystroglycan 1)
- GAP43 (growth associated protein 43)
- BMP5 (bone morphogenetic protein 5)
- ZBED8 (zinc finger BED-type containing 8)
- BRAP (BRCA1 associated protein)
- ESR2 (estrogen receptor 2)
- AGL (amylo-alpha-1,6-glucosidase and 4-alpha-glucanotransferase)
- DAXX (death domain associated protein)
- HAB1
- EEF1D (eukaryotic translation elongation factor 1 delta)
- CEP164 (centrosomal protein 164)
- BMP1 (bone morphogenetic protein 1)
- GREM2 (gremlin 2, DAN family BMP antagonist)
- NR2C2 (nuclear receptor subfamily 2 group C member 2)
- ARID5B (AT-rich interaction domain 5B)
- ZWILCH (zwilch kinetochore protein)
- ATP6V0A2 (ATPase H+ transporting V0 subunit a2)
- AKAP8L (A-kinase anchoring protein 8 like)
- CASK (calcium/calmodulin dependent serine protein kinase)
